Organism: Homo sapiens
Source: Enrichr library LINCS L1000 Chem Pert
Set type: genes differentially expressed after treatment with a drug or compound
Resource: https://clue.io/

Up-regulated or higher (213):
A2M, ABCA1, ADD3, ADGRF5, ADRB2, AIF1, ALDH1A3, ALDH5A1, ANK3, APLP2, APOC2, AQP1, AQP9, ASAH1, ASPN, ATF3, ATP6AP1, BCHE, BHLHE40, BHMT2, CADM1, CALD1, CCL2, CCL20, CCL5,
CCL8, CCN1, CCN2, CD74, CD9, CDC42, CDKN1C, CEACAM6, CFB, CH25H, CHI3L1, CLU, COG7, COL1A2, COL21A1, COL2A1, COL4A5, COL6A3, COLEC12, COXFA4L2, CPE, CRABP1, CRYAB, CSF2RB, CSRP2,
CSTA, CTSA, CTSB, CTSC, CTTN, CXCL2, CXCL3, CXCL8, CYP1B1, DAB2, DSP, DUSP1, ECHDC2, ECM1, ECM2, EDNRA, EFNB2, EGFL6, EGR1, EGR2, EGR3, EIF4A1, EIF5A, ENPEP, ENPP2,
EPB41L3, EPHX1, F13A1, F3, FGF13, FMO2, FOLH1, FOS, FOSB, FRZB, GADD45A, GEM, GOLGA8H, GPNMB, GPX3, GSN, GUCY1A1, GUSBP3, H1-2, H2BC5, HCAR3, HES1, HLA-DQA1, HPSE, ID1,
ID3, IDS, IFI44, IFI44L, IFI6, IFIT1, IFITM1, IGFBP7, IL1R1, IL7R, IRX5, ISG15, JAG1, JUN, JUNB, KCNJ2, KLF6, KRT4, KYNU, LAMP2, LAMP3, LCK, LCN2, LDB2, LGALS3,
LOC100170939, LTBP1, LYN, MAFB, MAGT1, MAN2B1, MATN2, MEIS2, MFAP2, MME, MMP9, MX2, MXRA5, MXRA7, NCF4, NDRG1, NFKBIA, NIBAN1, NPIPB3, NQO1, NQO2, NR1D2, NR4A1, NR4A2, NR4A3,
PCOLCE2, PDGFD, PEG3, PFN2, PI3, PLAGL1, PLAU, PLPBP, PLPP3, PLVAP, PRKCI, PROS1, PTGDS, PTN, RABAC1, REEP5, REL, RGS5, RHOQ, RPL31, RRAGD, RSAD2, S100A2, SAT1, SCG2,
SCPEP1, SDC2, SEL1L3, SELENOP, SERPINF1, SFRP4, SHANK2, SKP1, SLC39A4, SLIT2, SLPI, SPARCL1, STC1, STT3A, TENT5A, TF, THBD, THBS1, THBS4, THY1, TIMP3, TMEM47, TNFAIP3, TPD52, TPP1,
TRA2A, TRBC1, TSPAN7, TTC3, TUBB2A, TUSC3, TWIST1, TYROBP, VDAC1, VEGFA, WSB1, ZNF331, ZNF91

Down-regulated or lower (67):
PTPRK, NMI, CENPA, PDE4B, GAR1, TMEM97, RNPS1, CDC42EP4, PLK1, UBE2I, AURKA, TIMM9, MRPL12, TXLNA, TMPO, MBNL1, CDC20, TBL1XR1, IMP3, PPP3CA, SYNCRIP, PSMG1, DNAJB1, VPS28, SEC24B,
TFAP2C, PPP1R12A, LBR, PUM1, ATMIN, TOP2A, WDR82, CEBPZ, FEM1B, KRT15, CANT1, CDCA4, NOC3L, MAPKAPK2, SPINK1, IRS2, TRAPPC3, JADE2, EAPP, HSPA8, PCNA, NPY1R, FRAT2, CCNA2, KRT18,
CDK7, PDS5A, MKI67, IVNS1ABP, LSM6, PTEN, ATP1B1, SOX4, BASP1, BAZ1B, JCHAIN, AHNAK, SLC38A2, WAPL, TCF12, NOL11, DCK

Set: LJP006 HCC515 24H-AT-7519-3.33
